Gene set: Cloxacillin (sodium)_NCI-H1573
Species: Homo sapiens
Database: Harmonizome dataset Tahoe Therapeutics Tahoe 100M Perturbation Atlas
Description: Cloxacillin (sodium) perturbation in NCI-H1573 cell line (Tahoe Therapeutics)
Set type: drug perturbation
Association: gene-drug perturbation associations by differential expression of gene following drug perturbation
Measurement: gene expression by RNA-seq

Increased expression (100):
- FAM13A (family with sequence similarity 13 member A)
- EGFR (epidermal growth factor receptor)
- THSD4 (thrombospondin type 1 domain containing 4)
- CD55 (CD55 molecule (Cromer blood group))
- FNDC3B (fibronectin type III domain containing 3B)
- ASPH (aspartate beta-hydroxylase)
- PTPRM (protein tyrosine phosphatase receptor type M)
- SAMD4A (sterile alpha motif domain containing 4A)
- ERRFI1 (ERBB receptor feedback inhibitor 1)
- LMO7 (LIM domain 7)
- HSP90B1 (heat shock protein 90 beta family member 1)
- DSPP (dentin sialophosphoprotein)
- HIVEP2 (HIVEP zinc finger 2)
- CXCL8 (C-X-C motif chemokine ligand 8)
- JMJD1C (jumonji domain containing 1C)
- ERO1A (endoplasmic reticulum oxidoreductase 1 alpha)
- SOD2 (superoxide dismutase 2)
- P4HA1 (prolyl 4-hydroxylase subunit alpha 1)
- SEMA3C (semaphorin 3C)
- PITPNC1 (phosphatidylinositol transfer protein cytoplasmic 1)
- AHNAK (AHNAK nucleoprotein)
- GOLGB1 (golgin B1)
- SLTM (SAFB like transcription modulator)
- ENO1 (enolase 1)
- CANX (calnexin)
- CEMIP (cell migration inducing hyaluronidase 1)
- MACF1 (microtubule actin crosslinking factor 1)
- ARIH1 (ariadne RBR E3 ubiquitin protein ligase 1)
- IMMP2L (inner mitochondrial membrane peptidase subunit 2)
- LPP (LIM domain containing preferred translocation partner in lipoma)
- MYOF (myoferlin)
- AGAP1 (ArfGAP with GTPase domain, ankyrin repeat and PH domain 1)
- ARRDC3 (arrestin domain containing 3)
- FOS (Fos proto-oncogene, AP-1 transcription factor subunit)
- FNIP1 (folliculin interacting protein 1)
- PPP1R15A (protein phosphatase 1 regulatory subunit 15A)
- GBE1 (1,4-alpha-glucan branching enzyme 1)
- ATP11A (ATPase phospholipid transporting 11A)
- HSPA8 (heat shock protein family A (Hsp70) member 8)
- CEACAM6 (CEA cell adhesion molecule 6)
- PMM2 (phosphomannomutase 2)
- DSCAM (DS cell adhesion molecule)
- PRKCA (protein kinase C alpha)
- GPRC5A (G protein-coupled receptor class C group 5 member A)
- MSN (moesin)
- MYO1E (myosin IE)
- USP53 (ubiquitin specific peptidase 53)
- IGF1R (insulin like growth factor 1 receptor)
- TNFAIP8 (TNF alpha induced protein 8)
- TANC2 (tetratricopeptide repeat, ankyrin repeat and coiled-coil containing 2)
- GRB10 (growth factor receptor bound protein 10)
- BZW1 (basic leucine zipper and W2 domains 1)
- RNF213 (ring finger protein 213)
- CAV2 (caveolin 2)
- ANXA2 (annexin A2)
- CCSER1 (coiled-coil serine rich protein 1)
- ZNF638 (zinc finger protein 638)
- SUCO (SUN domain containing ossification factor)
- NFKBIA (NFKB inhibitor alpha)
- IGFBP3 (insulin like growth factor binding protein 3)
- TMF1 (TATA element modulatory factor 1)
- BACE2 (beta-secretase 2)
- NFKB1 (nuclear factor kappa B subunit 1)
- LRBA (LPS responsive beige-like anchor protein)
- NR4A1 (nuclear receptor subfamily 4 group A member 1)
- TRIO (trio Rho guanine nucleotide exchange factor)
- EFNA5 (ephrin A5)
- NPM1 (nucleophosmin 1)
- DOCK1 (dedicator of cytokinesis 1)
- NFKBIZ (NFKB inhibitor zeta)
- MLF1 (myeloid leukemia factor 1)
- TPM3 (tropomyosin 3)
- CRY1 (cryptochrome circadian regulator 1)
- GNPDA1 (glucosamine-6-phosphate deaminase 1)
- PM20D1 (peptidase M20 domain containing 1)
- IGF2BP2 (insulin like growth factor 2 mRNA binding protein 2)
- CABLES1 (Cdk5 and Abl enzyme substrate 1)
- ARF4 (ARF GTPase 4)
- AKAP13 (A-kinase anchoring protein 13)
- TTC3 (tetratricopeptide repeat domain 3)
- PACS1 (phosphofurin acidic cluster sorting protein 1)
- NR4A3 (nuclear receptor subfamily 4 group A member 3)
- VPS13C (vacuolar protein sorting 13 homolog C)
- SEC31A (SEC31 homolog A, COPII component)
- FOSB (FosB proto-oncogene, AP-1 transcription factor subunit)
- EIF4A2 (eukaryotic translation initiation factor 4A2)
- RAD51B (RAD51 paralog B)
- LAMC1 (laminin subunit gamma 1)
- SMYD3 (SET and MYND domain containing 3)
- SUMF1 (sulfatase modifying factor 1)
- VMP1 (vacuole membrane protein 1)
- ARHGAP21 (Rho GTPase activating protein 21)
- SLK (STE20 like kinase)
- JUN (Jun proto-oncogene, AP-1 transcription factor subunit)
- SMAD3 (SMAD family member 3)
- BRD2 (bromodomain containing 2)
- TBC1D5 (TBC1 domain family member 5)
- SLC12A2 (solute carrier family 12 member 2)
- SLC9D1 (solute carrier family 9 member D1)
- HSP90AB1 (heat shock protein 90 alpha family class B member 1)

Decreased expression (100):
TXNRD1 GAPDH TMSB10 MT2A FTL NDRG1 TPT1 FTH1 RPL35A TOP1 PTGS2 RPS3 NAMPT OSMR RPS25 RICTOR RPL34 CYP24A1 RPS24 PRRC2C RPLP1 RPS23 S100A10 LRP1B ACTG1
GCLC S100P RPL37A SLC38A1 BRWD1 AKR1C1 RPS8 RBPJ SEMA4B SEC61G ANKRD12 WASF2 TMEM165 MKI67 RPS27A NFE2L2 SLC7A11 EIF1 CST3 CAV1 MGST1 CAMTA1 RPS21 NDE1 RPL23
MYL12A RPL12 MT1X CES1 ABLIM1 RPLP0 RPL31 PTMA RPS14 UBE2D3 HMGA1 LRRFIP1 GM2A PHLDA1 RPS6 TBC1D22A SMURF1 RPS12 RPL11 RPLP2 BTG1 TKT RACK1 UQCRB UVRAG
LAMB3 CCNI RPL30 PABPC1 RPS4X SLC16A3 RPS29 RPL5 GNAS PLAUR HLA-B COXFA4L3 IER3 LAMA4 CDCP1 RPL7 SRGAP1 STC1 S100A6 RPL8 RNF19A PTPN12 STRN3 RPS16 VDAC1
